Organism: Homo sapiens
Source: Enrichr library LINCS L1000 CRISPR KO Consensus Sigs
Set type: genes differentially expressed after knockdown, knockout, mutation or overexpression of the named gene
Resource: https://maayanlab.cloud/sigcom-lincs/#/Download

Up-regulated or higher (241):
CD55, TNFRSF12A, ATF3, ZNF281, DST, SPATS2L, DDX3X, CUX1, ZEB1, ANKRD12, NBPF10, MMP1, AMIGO2, RELB, GOLGA8A, DSE, MAPK6, KYNU, SNAI2, CXCL10, SAT1, LRRFIP1, ELL2, CTSB, USP47,
SLC35G2, SLC39A14, UGDH, PROM1, AKAP12, MEX3C, RAB9A, ESF1, SERPINB2, MBNL2, AKR1C2, FEZ1, COL15A1, MED13, ISG15, SMAD3, FGB, NPC1, DLC1, PRNP, CREB3L2, MITF, PFDN2, NOTCH2NLA, FN1,
CADM1, FAM222B, DUSP5, PEG10, GNAS, ZBTB43, SLC19A2, GCNT3, TAB2, UBE2H, DDX21, IL6R, CHD9, RIPK2, DKK1, TSPAN5, PPP1R15A, BRD2, S100A10, GABARAPL1, TENT5A, HACD1, LAMC2, DNAJB9, KLF9,
LAMB1, CPD, AHNAK, ARMCX3, TAF9, S100A4, RRAGD, SPINK1, PFKP, GSDME, PMAIP1, MARCKS, KLHL24, GRAMD2B, CCNL1, CTTN, DNMBP, PAM, CES1, SMC1A, CAMK2N1, ARHGEF3, NCOA3, RBMS1, SEC62,
ENPP1, VCL, SFRP4, ZC3H11A, RRAGC, ZMAT3, TNFAIP3, INPP1, PHF20L1, ADAMTS5, INPP4B, SEMA3C, MYC, ABAT, SC5D, SOBP, IFI27, ARID4B, ABHD4, SLC7A7, IFI44L, ANKRD11, F13A1, RBP4, USP9X,
KDM6A, PLOD2, MAN2A1, SLC35D1, SNAPC1, FAP, CTSL, IL6ST, RSRC2, IER5, KCTD5, HSPA1A, BAG2, HCFC2, IGFBP5, ITM2A, ACKR3, USP3, FHL2, THBS2, TNFRSF10B, AKR1B10, MYO10, MX1, DDIT3,
HMBOX1, SQSTM1, ASPN, FGG, SCAF8, SLC38A1, THSD7A, ZRSR2, MFAP5, ASPH, WASL, SLC20A1, ARHGAP12, RHOBTB3, PMEPA1, JMJD1C, CORO1C, SPAG9, NRCAM, MXRA5, TXNRD1, SOX4, NUDT9, NAA15, RPS27L,
EIF3A, TSC22D2, RBM34, FOSB, VCAN, AKR1C1, TRIP12, ANKRD10, PLXNC1, GEM, BAZ2B, RAB1A, AREG, UBR5, FGA, CDA, AKR1C3, PLCB1, EIF5, AP1S2, KLHL21, NFKBIA, ANO1, IRS1, ANXA5,
MAP1LC3B, SEC24A, G0S2, FAM13B, TNFSF4, NACC2, KMT5B, ZBTB35, KRT7, DHRS2, GULP1, KLF4, APOD, CLK4, PSME4, TRIM22, GBP2, ZFAND5, HERPUD1, EIF5B, CEBPB, DPP8, ZNF654, ADM, PLK2,
CDKN1A, TIMP3, DMTF1, TIPARP, PEG3, HMOX1, SLC31A2, PPFIA1, PLK3, PIEZO2, NCAM1, PHACTR2, NPIPA1, CYTH1, PTGIS, EGR1

Down-regulated or lower (246):
CSTA, NEIL3, CHEK2, CDC7, HBB, TEAD4, DCXR, KIF18A, ZDHHC4, SUMO3, KIF4A, ECT2, PIMREG, NDC80, UBE2C, RPS4Y1, ANPEP, TNNT1, CLDN3, AZGP1, NELL2, CXCL14, PRDX2, KIF23, DTL,
MYBL1, HMGB2, ADIRF, ITGAE, GSTT1, PLGRKT, ELOVL6, GLO1, KDM5D, FGGY, KRT16, NEBL, LMNB1, OIP5, POLD1, RNASE1, LAMP3, MANSC1, TACSTD2, CDKN2C, ID4, ASF1B, KIF11, CCNF, SRGN,
GGCT, ALPL, CHI3L1, NETO2, CDH1, CDC45, TMEM14A, FABP5, MCM5, SPC25, UNG, SIGIRR, SLCO4C1, CRABP2, COL3A1, IL7R, NCAPD3, TK1, SDC1, MB, MAD2L1, MDK, ALOX5, WFDC2, PSPH,
BIRC5, NUP85, GJA1, DHCR24, PBK, TNNI1, AMDHD2, RACGAP1, SLC4A4, MTHFD1, LIG1, TPSB2, SELENOW, LSM4, IMPA2, SERPINB3, FCER1A, TIMELESS, CRCT1, MGMT, NQO2, MYBL2, GINS1, LBR, CD320,
CDK1, CALR, BCAM, EHF, SPINK5, RAB25, ACTA1, MSH2, WNT5A, YEATS4, BCL7C, HPGD, BBOX1, SUV39H1, POLE2, HMGB3, IGFBP2, FASN, TTK, PLK1, CCNA2, GTSE1, MCM3, JCHAIN, FRZB,
CPA3, TARP, SLC2A4RG, PCSK1, PTPRZ1, KLHDC3, RANBP1, AGPAT1, NMU, NUSAP1, HSDL2, NEFH, PTPRN2, IGLL1, DDX3Y, APMAP, NDUFA7, RAPGEF5, TECR, CENPX, LSM2, EMP2, CYP4B1, TSPAN8, FOXM1,
CETN2, PCLO, SPINT2, PXMP2, UNC13B, JUP, CIT, MCM2, SLC25A11, HOPX, ECI2, DES, SELENBP1, TOP2A, CENPU, NDC1, KIF18B, FTO, CKS1B, DSG1, FLG, ABCC4, QDPR, RAD51AP1, CST7,
SLURP1, RFC3, CYB5A, SEL1L3, RRM2, CENPM, ICMT, MIPEP, TSPAN13, MYH2, NT5DC2, CDCA3, AQP3, ESPL1, HADH, ENPP2, TDP1, CDT1, NEK2, DCK, STMN1, HMMR, CACNA2D2, DLGAP5, IDH2,
KIF15, BUB1, EIF1AY, RNASEH2A, CCNB2, TRMT5, ASPM, SIVA1, RFC2, FANCG, RPA2, ALDH5A1, TFF3, DSCC1, CRYM, KIF22, NCF4, KRT1, TMSB15A, TPX2, SHMT1, SORD, PRIM1, BPHL, SSBP2,
CDC42EP4, NCAPG2, CALML3, DDAH2, E2F8, PRC1, PAFAH1B3, TRIP13, SDHAF3, KRT15, ITGB3BP, MCM6, SCGB1D2, KIF20A, MSMB, JAG2, RLN1, GINS2, RPA3, FGFR3, ENG

Gene list: RPL8
